Set: GPR141
Species: Homo sapiens
Database: Enrichr library LINCS L1000 CRISPR KO Consensus Sigs
Set type: genes differentially expressed after knockdown, knockout, mutation or overexpression of the named gene
Resource: https://maayanlab.cloud/sigcom-lincs/#/Download

Up-regulated or higher (245):
ABHD5 ABLIM1 ACKR3 ADD3 ADIRF ADM AK1 AKAP12 ANXA1 ANXA3 AOC1 AREG ARHGEF2 ASAP2 ASS1 ATF3 BAMBI BCL2A1 BHLHE41 BIK BIRC3 BMP4 C5AR1 CA12 CALB1
CAPG CAPN1 CASP2 CAV2 CCL20 CCN1 CCN2 CD14 CD58 CDKAL1 CHST15 CITED2 CLDN8 CLGN CLU COCH COG7 COL10A1 COMP COQ8A COX7A1 CRISP3 CRK CRYAB CSGALNACT1
CSRP2 CSTA CTTN CXCL1 CXCL12 CXCL3 CXCL5 CXCL8 CYBA DAXX DECR1 DKK1 DLST DNAJC7 DPEP1 DSG3 DUSP1 EFEMP1 EIF2S3 EIF5A EMP3 EPHB2 ERAP2 EVI2A EYA2
F2RL1 FABP4 FABP5 FAIM FCGR2A FCGR3B FCN1 FGF1 FGFBP1 FGFR3 FGFR4 FOXC1 FPR1 FTH1 FXR1 FZD6 G0S2 GADD45A GAS1 GBP2 GLTP GLUL GPRC5A GPX1 GPX2
GRAMD2B GREM1 HCK HNRNPL HSBP1 HSD11B2 HSPA1A HSPA4L HSPB1 HTRA1 ICAM2 IER3 IFI27 IFRD1 IL1RN ITGA6 JUNB KCNJ15 KCNJ16 KDELR3 KLF4 KLK10 KLK11 KRT13 KRT15
KYNU LCN2 LEFTY1 LITAF LOXL2 LY75 LYZ MAB21L2 MACROD1 MAFB MAL MAP1LC3B MAX MDK MED13L MGP MICB MKNK2 MLF1 MMP12 MORC4 MRPS33 MT1E MT1F MT1X
MYB NAB1 NCF2 NMI NMRK1 NPIPB3 NUDT4 NUPR1 NUTF2 OPHN1 PADI2 PAN2 PDAP1 PDGFRL PDZK1IP1 PHLDA1 PI3 PITX1 PKIA PLAU PLAUR PLBD1 PLK2 PLS3 PLSCR4
PRKAR2B PROM1 PTX3 RCAN1 RFC5 RHCG RIPK2 RNASET2 ROBO1 RRAGD RSL1D1 S100A12 S100A7 S100A8 S100A9 S100P SAT1 SELL SEM1 SERPINB1 SERPINB5 SFN SGCE SIRAL2 SLC11A1
SLC12A2 SLC25A37 SLC2A10 SLC31A2 SLPI SMURF2 SOD2 SPRR1A SPRR1B SPRR2B SPRR3 SSR3 STAT5B STOM STXBP2 TBC1D4 TCIM TCN1 TF THBS1 TIMM22 TLR5 TMBIM1 TMEM140 TMT1A
TNFAIP2 TNFAIP6 TNFSF10 TNNT1 TOB1 TPBG TREM1 TRIM16 TRIM29 TSPO TXLNA UBE2B UCHL1 VAMP8 VCAN XPO7 ZBTB10 ZBTB18 ZNF423 ZNF721

Down-regulated or lower (247):
DCLK1, PNOC, FAM3C, CD8A, ZNF532, HOPX, CELSR1, ORC1, SFTPC, SPRED2, HLA-DPB1, EGR2, VEGFA, KIF5B, LGALS3BP, TIMP1, AKAP8, RXRA, MAGED1, OVGP1, ILF2, OGFOD3, TM4SF20, TCTA, MEIS2,
AKAP7, KIF1A, GSTT1, SUCLG2, PTGER3, RPS4Y1, GNLY, FOXM1, PLSCR3, PI4KA, POSTN, COL4A6, LGALS2, SIRT3, SNRPA, KLK5, PCSK1, VAMP1, HNMT, CHD1L, B4GALT5, LMO3, MAOB, FXYD6, PLCXD1,
NETO2, NECTIN3, IGF1, SYN1, CHST1, ANKRD10, CHGA, CHGB, AURKB, HLA-DQA1, CDH1, YWHAH, IRAK1, ARNT2, FBXO21, CXCL9, RET, CCND2, ALDH3A2, CNPY3, DSC1, GAB2, KBTBD11, NDNF, PPOX,
C7, SFTPB, NFASC, CEMIP2, ZBED1, CXADR, KRT2, SUB1, ACADVL, GREB1, FAM120A, FZD2, SI, ADGRL3, PHB2, GCG, GOLM1, TGM2, CPB1, GSTA1, EXT1, NDC80, LIMA1, GRIA2, FLG,
PHACTR2, AZGP1, DIPK1A, FGG, GGA1, MMP2, PRKCB, SRC, NELL2, SLC34A2, TMEM158, ENPP2, EDNRB, HPGD, CD1B, GUSB, OLFM1, DDX3Y, TGFBR3, CPS1, HSD17B2, RFTN1, TOP2A, REEP1, CARTPT,
BCHE, APLP2, SEZ6L2, OSBPL10, HMGB3, THAP12, CD1E, AR, ITPRID2, CADM1, TESK1, LDOC1, HPN, HYOU1, RERE, CKB, SPRY4, AGT, SMCHD1, KIF20A, TPH1, HS2ST1, SLC23A2, ADO, SCGB2A1,
AKT1, SLC47A1, MAN2A1, MEST, HOXB2, SEC16A, RTN1, ADGRL2, APOB, SYBU, PAFAH1B1, KCND3, SCGB1A1, NEFH, KCNN2, FCER2, CLEC10A, TUBB4B, RASL12, PMF1, NCAM1, SFTPD, MICAL3, SHROOM2, SCGB1D2,
VPREB3, IL33, ETV5, PAX5, HOXB6, TNC, SCG2, CTSZ, ENC1, PGC, PTN, PRR15L, KCNK3, EIF1AY, KCNMB1, RUNX3, COL3A1, QPCT, PON3, REC8, CCL19, SOX17, P2RY14, USP9Y, GABBR1,
TXNDC9, BEX1, HLA-DPA1, TENT4A, IL2RB, CALCA, KDM5D, LY6E, TRIB3, AMPH, LAPTM4B, GPR18, ESR1, APOC3, ICE1, SMARCA1, ERBB3, COL4A5, UGT2A3, ADAT1, XCL1, XYLT1, TRIO, IRF8, MSMB,
C4BPA, TMEM131, BRD4, FAM193A, A2M, NTS, FASN, SST, SFTPA2, FLRT3, NID1, DNMT1, TIMELESS, APOA1, DPYSL3, CACNA2D2, SETBP1, LGR4, MLPH, LPCAT1, WDR7, SNAP25
